# SCH-351591-4.6 mg/kg in CMC-Rat-Heart-1d

Organism: Rattus norvegicus
Source: Enrichr library DrugMatrix
Set type: genes differentially expressed in rat or human cells and tissues after a compound
Resource: https://ntp.niehs.nih.gov/drugmatrix/

Up-regulated or higher (318):
Abtb2, Acadl, Acads, Acat1, Acss2, Acta2, Auh, Akap4, Akap8l, Aldh6a1, Alpk3, Ankrd46, Apoo, Aqp7, Araf, Arf4, Arhgap21, Arid2, Arl6ip5, Arl8b, Armc10, Atp5f1a, Atp5f1c, Atp5mc1, Atp5mc2,
Atp5mc3, Atp5mf, Atp5po, Atp6v1f, Bach1, Banf1, Bgn, Bsg, Bzw2, C17h6orf62-ps1, C1qbp, C1qc, Calm2, Calm3, Card19, Cav1, Cavin1, Ccdc80, Ccl2, Ccl6, Ccnd2, Ccr5, Cd74, Cdip1, Cfl1,
Chpt1, Chst10, Ciao2b, Cisd1, Clcn1, Clic2, Cnn2, Cnn3, Coa5, Col4a5, Col6a1, Col6a3, Copz2, Cox14, Cox17, Cox5a, Cox6a2, Crat, Csde1, Cxxc5, Cyb5b, Dcn, Dpp7, Dus1l, Dusp7,
Dync1li2, Ece1, Eef1b2, Eef1g, Ehd1, Ehd4, Eif4g2, Ergic1, Esd, Etfb, Fbxo9, Fcf1, Fech, Fhl2, Fitm2, Fkbp1a, Flna, Fmnl3, Foxa3, Fth1, Gabarap, Gbe1, Git1, Gja1, Glul,
Gpx3, Gstp1, Guk1, Hadh, Hand1, Hdip1, Hltf, Hnrnpm, Hopx, Hsbp1, Hspb6, Hspb7, Hypk, Icam1, Idh3a, Immt, Ints13, Iqsec2, Irf9, Irx4, Itgb1, Itm2c, Kcna2, Kcnt1, Kdelr2,
Pnp, Kmt2b, Kmt5a, Kmt5c, Kti12, Lamb1, Lamtor3, Laptm4b, Lcp1, Lgals1, Lgals3, Lmod2, LOC100910973, LOC120102456, LOC690109, Loxl1, Lrp1, Ltbp4, Luc7l2, Macrod1, Mag, Map1a, Map2k5, Marchf6, Marcks,
Mat2b, Mdh2, Me1, Med1, Mfap5, Mfge8, Mgat3, Mgp, Mif, Mrpl16, Mrpl30, Mrps24, Mtmr2, Mtpn, Myadm, Myh9, Myl3, Mylk3, Ndel1, Ndufa3, Ndufa5, Ndufb11, Ndufb5, Ndufb7, Ndufs2,
Nedd4, Nfib, Nid2, Ninj1, Nit2, Nme2, Nnt, Nop10, Nptn, Nr0b2, Nrbp1, Nrep, Nudt4, Ogt, Pabir1, Pacc1, Pacsin2, Palm2akap2, Papss1, Park7, Pcbp1, Pcca, Pcolce, Pcsk7, Pcyt1a,
Pde4dip, Pdk2, Pdlim1, Penk, Pfdn1, Pgk1, Pkig, Pla2g5, Plec, Plin3, Pln, Plpp7, Polr3a, Pon2, Popdc2, Ppp1r18, Ppp2cb, Prkar1a, Prr13, Psenen, Psme1, Ptpn11, Pts, Pxdn, Qki,
Rai14, Rarres2, Rbbp7, Rbm3, Rbm8a, Rbpms2, Rcan2, Rere, Retsat, Rhoa, Rnasek, Rnpep, Rpl29, Rpl35a, Rps11, Rps15, Rps17, Rps3a, Rps7-ps20, Rps8, Rpsa, Rrad, RT1-Da, S100a16, Sar1b,
Scn1b, Sdcbp, Sdhd, Selenoh, Selenom, Selenow, Serf2, Sh3bgr, Sh3bgrl3, Slc25a30, Slc25a4, Slc6a18, Slco2b1, Sln, Slpi, Smpd1, Snw1, Son, Sorbs1, Sorbs2, Sox4, Sparcl1, Srgn, Srsf5, St3gal5,
St3gal6, Sts, Tacr1, Tagln2, Tcf4, Tgm2, Tgoln2, Timp2, Tmed10, Tmed7, Tmed9, Tmem11, Tmem256, Tmem50a, Tmem50b, Tns1, Tomm22, Tpm2, Ttn, Tuba1b, Txn1, Tyrobp, Ube2r2, Ubl3, Uqcc2,
Uqcrc2, Uqcrh, Vamp2, Vdac3, Vegfa, Vim, Vmp1, Vps25, Vps51, Vps72, Vwf, Wbp2, Wsb2, Ybx3, Ywhag, Zc3h15-ps3, Zdhhc4, Zfx

Down-regulated or lower (282):
Abhd8, Abi1, Abra, Acaa2, Acadm, Acadvl, Acsl1, Acta1, Actn2, Acy1, Adam10, Adam15, Adamts1, Adprhl1, Agl, Ahdc1, Akr1a1, Akr1b1, Alas1, Alas2, Alox15, Asic3, Atp1b1, Atp2b1, Babam2,
Bcas2, Bnip1, Bola1, Brpf1, Btbd1, Bzw1, C1h19orf12, Cacna2d1, Casq1, Casq2, Cavin3, Ccdc141, Ccdc47, Ccn2, Ccn3, Cd36, Cdc42, Cdkn1a, Cep19, Chchd3, Chmp5, Churc1, Cidea, Ckm, Clu,
Copb2, Cops4, Cops9, Coq3, Cox7a2l, Cox8b, Cpd, Cpt1b, Cpt2, Crym, Csrp3, Cycs, Cyp4b1, Dab2ip, Dctn5, Ddx1, Decr1, Dek, Depp1, Dffa, Dhrs7c, Dram2, Dusp3, Echs1, Eef2,
Efr3a, Ehd2, Eif2b4, Eif4ebp1, Eif5, Eln, Emc2, Fahd2a, Fh, Fitm1, Fkbp5, Fmc1, Furin, Gclm, Gda, Get4, Gfm1, Ghdc, Glod5, Gnb1, Gnpat, Gpc1, Grpel1, Gsta2, Hddc3,
Hhatl, Higd2a, Hipk1, Hmgn3, Hprt1, Hrc, Hspa5, Hspa8, Hspb8, Hspe1, Ibsp, Id1, Idh3g, Ifngr1, Ifrd1, Ift43, Igfbp3, Igfbp5, Inhbe, Itga7, Jtb, Kansl2, Kat2b, Katnbl1, Klf4,
Lamb2, Lamp1, Ldha, Ldhal1, Ldhb, Lmcd1, LOC100125365, Lrpprc, Lsm5, Lyrm1, Mdh1, Me3, Med25, Mpnd, Mrfap1, Mrpl11, Mrpl28, Mrps14, Mrps16, Mrps31, Mrps5, Mrps7, Mrps9, Msl2, Mtarc2,
Mtus1, Mvk, Mxd4, Mybpc3, Myh11, Nap1l4, Ndufa10l1, Ndufb10, Ndufs7, Nedd8, Nek7, Nexn, Nfe2l2, Nlgn2, Nomo1, Nop53, Npm1, Nsa2, Nsun2, P4ha1, P4ha2, Pccb, Pde2a, Pdia3, Pdk1,
Pdk4, Pdlim3, Per1, Pfdn5, Pfkm, Pgam1, Pgap6, Phb2, Phpt1, Pklr, Plaa, Plat, Pmp22, Pmpca, Pole4, Popdc1, Ppa1, Ppif, Ppp1cb, Ppp1r3c, Ppp2ca, Prdx1, Prdx2, Prph, Psma1,
Psma4, Psma6, Psmb3, Psmb7, Psmc2, Psmc4, Psmc5, Puf60, Pxmp2, Pxmp4, Rab11a, Rab12, Raly, Rapgef5, Rexo2, Rheb, Rpl12, Rpl21, Rpl23, Rps10, Rps19, Rps20, Rps6, Rraga, Samm50,
Sccpdh, Scp2, Serpini2, Sert1, Sesn1, Sf3b2, Shmt2, Slc12a7, Slc25a20, Slc25a3, Slc4a3, Smad5, Snx3, Sod1, Sparc, Stat3, Stt3b, Suclg1, Sugp2, Sult1a1, Tagln, Tardbp, Tbca, Timm10, Timp4,
Tle5, Tln2, Tmcc2, Tmem14c, Tmem222, Tmem38a, Tmem41a, Tmpo, Tnfrsf12a, Tnni3, Tnni3k, Tob2, Tpt1, Trim63, Trim72, Trir, Tsc22d4, Tspan3, Txnip, Ube2b, Ube2g2, Ubr7, Ucp2, Urod, Usp47,
Wbp1l, Wdr18, Xirp1, Xpo7, Ybx1, Zbtb7a, Zeb1
